Organism: Homo sapiens
Source: Harmonizome dataset Carcinogenome Chemical Perturbation Carcinogenicity Signatures
Set type: small molecule perturbation
Association: gene-small molecule perturbation associations by differential expression of gene following small molecule perturbation
Measurement: gene expression by L1000 assay

Increased expression (32):
CSK, TLR4, CXCL2, STIMATE, BZW2, ABCC5, KLHL9, NFATC4, E2F2, GPER1, CYCS, NUDT9, WDTC1, SRC, CCNF, SHB, PSMB8, EVL, SOCS2, UFM1, RFNG, GPATCH8, ABHD4, LIM2, ALAS1,
ICAM1, CEBPZ, ZMYM1, CLEC1A, SHC1, SETD1A, ELF2

Decreased expression (16):
- TRIB3 (tribbles pseudokinase 3)
- PCNA (proliferating cell nuclear antigen)
- ZNF586 (zinc finger protein 586)
- GNAS (GNAS complex locus)
- CCNB2 (cyclin B2)
- OXA1L (OXA1L mitochondrial inner membrane insertase)
- RBM34 (RNA binding motif protein 34)
- SNX11 (sorting nexin 11)
- TXNRD1 (thioredoxin reductase 1)
- CSNK1E (casein kinase 1 epsilon)
- GNA11 (G protein subunit alpha 11)
- FOS (Fos proto-oncogene, AP-1 transcription factor subunit)
- PFKP (phosphofructokinase, platelet)
- SDF2L1 (stromal cell derived factor 2 like 1)
- AP3S1 (adaptor related protein complex 3 subunit sigma 1)
- LAP3 (leucine aminopeptidase 3)

Gene set: CRCGN011_HEPG2_24H:F14
xylene mixture (60% m-xylene, 9% o-xylene, 14% p-xylene, 17% ethylbenzene) 19.4 um perturbation at 24 h in HEPG2 (Carcinogenome)
